Organism: Homo sapiens
Source: Harmonizome dataset LINCS L1000 CMAP Chemical Perturbation Consensus Signatures
Set type: small molecule perturbation
Association: gene-small molecule associations by differential expression of gene following small molecule perturbation
Measurement: gene expression by L1000 assay

Increased expression (219):
LBR, RNF111, CDK13, ABCC10, FOXJ2, NLRX1, DDX42, EIF4ENIF1, RAB22A, MAN2A2, MICAL2, NCAPD3, NLRP1, FSCN1, TAF4, TBL1X, RHBDF1, SNAPC5, AUTS2, UTP14A, RABGGTA, COL5A2, PDX1, MTMR1, TRAM2,
DUSP7, LARS2, SMARCC2, NEO1, ELK4, GTF2IRD1, LRRC47, NOTCH2NLA, NOTCH2, SNTB2, TNPO2, LDHB, JAK2, LRP8, ST7, SIRAL2, SEMA4C, RPL21, GPR171, NAA60, RPL41, R3HDM2, ZCCHC24, PALB2, NFRKB,
PLEKHG3, AVEN, XPA, PHF20, PHKB, TTC17, LPIN2, TMEM258, SIK2, DPAGT1, SIDT2, FNBP4, NUP107, CDC16, RPAP1, RRP1B, TUBGCP3, IFT74, HERC2, FASTK, RNF8, CREBBP, EML3, STX16, MPI,
MEAK7, PLCB2, CCDC51, PHLDB1, WDR59, XYLT2, NCOA6, FGFBP1, ATXN8OS, ZC3H4, AOAH, GOLGA8A, RPA1, ZBED1, AREG, SKI, BCL2L2, TRIM44, NDE1, C11orf24, AKAP10, SLC16A5, RPL23A, THOC5, LMF1,
MON2, UPF3A, GPX2, ZNF609, E2F3, VCAN, DHRS1, LGSN, SLCO1B3, GPSM2, ERCC3, ISLR, SETD1A, GALNT11, CCS, ZFP64, RXRA, CSTF1, MSL1, EPN2, RPS23, ROM1, PEX14, MORC2, VPS54,
MGRN1, RTF1, ZNF767P, CLBA1, VPS33B, PRF1, RAB15, KMT5B, RFPL3, DGLUCY, LPGAT1, IQCB1, RLN2, SETD1B, LRPAP1, CSTPP1, USP25, ULK2, GSS, GALT, TRIM68, EGLN1, HGFAC, RAD52, BRD3,
MTMR3, PIK3CD, STX17, ZNF500, SOD3, DLGAP1, KEAP1, UBA7, CTRL, CDC42BPB, HMBS, MBOAT2, C6orf47, GATA1, NUDCD3, EXOSC10, RCC1L, TRAPPC9, KIR2DL4, ZNF236, HGSNAT, SORD, FAM193A, TFDP1, ACTR8,
FBLN1, AGO1, MYO19, ERLIN2, RANBP3, MAPK14, CRIM1, CYP4F3, BTG2, PUM3, ELF4, MPIG6B, ESF1, PCCA, FPR2, FANCI, GNLY, FAM111A, CEP170B, SYNRG, ZNF74, MCM7, TIMM17B, STRA6, NSMAF,
CACNA1H, TNFSF12, PUDP, ASXL2, ARHGEF17, ZSWIM1, ZNF282, DYRK2, RBMX2, RBM6, MRM2, LILRB2, TCL1B, WNT2, MAMLD1, ACAD8, DENND4B, CYP24A1, HDAC3

Decreased expression (166):
MRPL12, SERPINA3, PLA2G4C, FAR2, DNAJB2, RAC3, MAGED2, ATF6B, PEG10, ELOVL4, IFITM3, UBE2D3, PLOD3, FAM163A, GRPR, FHL1, PAGE1, CST6, ATF6, IL6ST, OSBPL1A, SPARCL1, FMO5, RHOH, THRAP3,
L1CAM, CDKN1A, IKZF5, SNRPF, CD164, TBX10, CCDC68, HADHB, UBE2NL, SERINC1, DDX39A, HNRNPL, NFE2L1, PXMP2, PSMD8, SLC29A3, GH1, ITPR2, MREG, FRMD4A, TUBA1A, LAPTM4A, NEU1, MAOB, RAB5C,
SNRPN, TBCB, CD72, CD5L, DCXR, EFNA2, HSPA9, KRT75, MGP, PCYT2, DNAJC1, NME1, CCL27, HDAC5, CDC42, CNBP, EZR, NEFM, KLK15, TAF7L, CDK6, MAPT, CCDC28A, ASPSCR1, HAND1,
RBMS3, SIRT7, MED6, CFAP20, ANGPT2, GLB1L, NFKB2, HNRNPK, PRSS12, ADH1C, KLHL1, BIRC3, APOE, PPP3R1, SLC17A5, RBMXL2, DCHS1, ARL8B, NOCT, ANG, ZFPL1, GSN, P4HB, HBP1, B2M,
ELF1, COX6A2, NKAIN1, LMAN2, ISCU, RBM39, GAL, REEP1, USPL1, LAMC3, SDC2, ARMCX1, GH2, TH, FERMT2, ANKHD1, PRMT1, DDX1, CHPT1, ST3GAL4, WNT16, NDRG4, ARHGDIA, PIGA, ICAM1,
FABP5, SPHK1, HOXA4, HNRNPC, GDAP1, CACNA2D1, NFKB1, ABCB4, PLEKHF2, IMPA1, RAP1GAP2, NRBP1, NDUFA2, GFI1, ATF3, FGF22, SPSB1, CAMTA1, FSHB, NRIP3, LGALS4, ADRA2B, ANXA6, VDAC2, ANGPTL8,
DAD1, UBE2N, MEG3, EPB41L4A, PPP6C, ARMC9, LGALS1, DBH, MAB21L1, SPRING1, NPY6RP, NUDT3, GOSR2, NOL12, F3, CCT5

Gene list: BRD-K88190816
